Gene list: GPR119 knockdown 96h HA1E
Species: Homo sapiens
Database: Enrichr library L1000 Kinase and GPCR Perturbations
Set type: genes differentially expressed after knockdown, knockout, mutation or overexpression of the named gene
Resource: https://clue.io/

Up-regulated or higher (300):
ABO, ADAM15, ADAM5, ADCK2, ADGRE1, ADSS2, AGPAT4, AHCTF1, AIRE, AKAP17A, ANGPT4, ANK2, ANKRD55, ANO10, ANO2, AP3B1, AP3B2, AP4M1, APLP2, ARL6IP4, ATP2A3, ATPAF2, BCL2L1, BCL7A, BEST1,
BICRAL, BRD7P3, BTNL8, BUD31, C12orf43, C3orf36, CABP1, CAPN15, CCDC33, CCL22, CCN1, CCN2, CCPG1, CD22, CD81, CDA, CDC25A, CEACAM4, CEACAM6, CEMP1, CES1, CHRNA1, CLDN7, CLN8, CNGB1,
CNOT4, CNTNAP3B, COL9A1, COQ8A, COX10, CPSF4, CREBBP, CSNK1G1, CXCL6, CYB5B, DACH1, DBP, DDIT4, DDX31, DDX4, DENND4B, DGCR6L, DHRS2, DHX34, DOCK6, DRC11, DUX4L8, DYRK2, EEF1A1, EFNB1,
EIF2AK3, EIF2B4, ELOA2, EMCN, EMX1, ENC1, EPOR, ERAL1, ERBB3, ETV3, FEZ2, FEZF2, FGFR2, FLJ11292, FLJ42627, FOXB1, FSTL1, FYCO1, FZD4, GABRA5, GABRB1, GBX2, GDPD2, GJA5, GLB1L,
GNAT1, GOLIM4, GPR52, GRM8, H1-6, H2AC17, HAPLN2, HBEGF, HCG9, HCRTR2, HES2, HIVEP2, HMGA1, HOMER3, HROB, HS3ST1, HSPA9, HTR3B, IAPP, IDUA, IFT122, IFT74, IGF2-AS, IGKV1-5, IGKV4-1,
IL10, IL1A, IL36RN, ISG20L2, ITGB7, KCNAB1, KCNJ5, KCNJ9, KCTD13, KERA, KIRREL1, KLF3, KLHL18, KLHL26, KNOP1, KRT35, LAMC2, LAP3, LCN1, LCN2, LLPH, LMBR1L, LMTK2, LOC100130354, LOC100287590,
LOC100507619, LOC92249, LONP1, LRRC23, LRRC3, LRRC32, LTC4S, MAOB, MAPK7, MAPK9, MATN1, MAU2, MC5R, MDM2, MEOX2, MINK1, MIR622, MMP16, MMRN2, MS4A12, MYO1F, MYO7B, MZF1, NAA40, NDUFA13,
NENF, NGRN, NINJ2, NME1, NOL6, NOP14-AS1, NOS3, NPHP1, NR2F6, NUP93, OAZ3, OR7E19P, OSBPL1A, OTULINL, P2RY13, P3H4, PBX1, PCDHB13, PCDHGA10, PCDHGA8, PCNP, PFKFB1, PFN1, PIK3C2B, PIP5K1C,
PITX2, PLA2G12A, POFUT2, POU3F4, PPIL6, PRDM10, PRDM8, PRDM9, PRG3, PRICKLE3, PRKAA1, PRKAB1, PRKCE, PRO2964, PROCR, PRY, PWAR5, PYCR1, QRICH1, RAD54L, RANBP1, RAP1GAP, RAPGEF2, RAVER2, RBBP9,
REM1, RGS12, RLIG1, RMND1, RND3, RNF19A, RNF24, RNF40, RPIA, RPL28, RPL7, RPP40, RPRD1A, RPS24, RPS27A, RPS4Y1, RPS6, RRP15, SAMHD1, SATB1, SBF1, SCAND2P, SDHAP1, SH3GL2, SIRT1,
SLC1A2, SLC7A2, SLC8B1, SLCO1A2, SLTM, SNCAIP, SOBP, SP3P, SPAG11A, SPIDR, ST7L, STK10, STXBP5L, SYT12, TAAR3P, TAGLN, TASOR, TBR1, TGFB3, TIMP2, TMEM127, TMEM14B, TMEM63A, TOMM70, TOP3A,
TOR3A, TRIAP1, TRIM5, TUBA1A, TUBB7P, TUFM, TULP1, UBE2B, UBQLN4, UCP1, USP3, UTP14C, VIM, VPS13B, VPS50, WIF1, WNT1, WSB2, WTAP, ZCCHC8, ZNF280D, ZNF440, ZNF500, ZPR1P1, ZSCAN12

Down-regulated or lower (300):
SLC49A3, AK2, GH1, PIN1P1, CTLA4, CINP, SLC6A5, NUDC, PZP, RYR2, CYTH3, FGB, ITGA5, WWTR1, THPO, ASTE1, CDC25C, ACRV1, KIAA0040, AMHR2, CAPG, DNAH2, CFAP410, DHDDS, PYGL,
WDR12, PCBP4, GDNF, RPL13P5, FAM216A, SINHCAF, SPECC1L, INSR, COPZ1, CDCA4, RPS23, ACADVL, MAPK11, SNIP1, RBM19, FIBP, STAT6, N4BP2L1, CD47, CDK16, CCZ1B, TOX4, SLC19A1, ANXA2P3, CALD1,
RFC2, ESR1, MGAT5, OR12D2, LAMA3, NELFCD, ATP6AP1, IRF4, CCT5, NAT9, PSG1, MAPKAP1, GALK2, LINC02249, ATAD3A, REEP2, SRF, LOC730227, COPG2IT1, NXN, LOC79015, ZSCAN32, RDH8, FADD, FKRP,
GRM6, PWP1, MAGEB4, GPR157, COMT, ARPC5, CCNF, ERGIC3, PRAF2, C2orf68, RPL7A, ATP2B3, CCDC177, CST7, ARL4D, STUB1, TFDP2, ZDHHC24, RAC2, HDAC7, FOLH1, GNG12, HLA-DPA1, ZBTB7B, SLC2A6,
TCF12, MRM1, FGF6, KIR3DL3, FZR1, RECQL5, SCGB2A1, TRPV2, NEU2, RPS10, PSMB4, TAS2R16, RPL32, GRIN2C, CLASRP, RPL23A, FARSA, GRM1, MAK16, PAK2, TLK1, PIGN, TAS2R1, SPN, GGA3,
PBX2, LOC51145, SCUBE3, ANKZF1, USP19, CIC, GABARAPL3, IGHV5-78, RINT1, CCDC134, MXD3, TRAV8-3, RBM42, ABCG4, FOXP3, PRPF39, CTF1, PEX14, MRM2, PVR, GSK3A, ANKRD13C-DT, TPT1, MNAT1, RIN1,
TXNRD1, TSHR, NEO1, HEXA-AS1, MAP2K4, JPH2, RXFP3, EDAR, ACBD3, MOGAT2, HAUS5, CFL1, GPR132, ACTR1A, OR5I1, LNPEP, C11orf24, DLGAP2, SLC9D1, TACR2, DBR1, APBA1, DDAH1, L1CAM, PRKY,
PRSS53, KIR2DS5, OR10H3, DDX28, ACTN4, COX17, HNRNPA3P1, ABCF3, KCNC2, HSPA1L, MS4A5, RAB17, RBMS2, SHB, SNRNP70, UTY, PBX3, DOK1, TMPO, PSMD9, METTL25B, MBNL2, QPCTL, LBR, HECW1,
MSN, PFKFB4, MPZ, ADCY10, PDLIM7, PTPN14, DPF2, TAGLN2, HEATR3, IGHG1, CDKN2D, CCL16, AGFG1, SLC12A4, ELP3, SCN7A, ZNF507, CNTNAP2, AKAP5, CDK20, DLX6, STIL, SLC5A4, FLJ13224, CHRNA6,
ERBB2, PRKACG, CERS2, NCDN, UBE4B, RPL34, SSNA1, ZMAT5, KIF18A, RHOT2, OGDH, KRTAP4-7, GCNT2, MTMR1, NTN3, PLA2G3, ISOC1, HIF3A, KRT37, GFER, PTH1R, PRDM13, C11orf68, UBR7, RPLP1,
RPL41, P2RY10, GPR50, TCF3, C1GALT1, NACA2, DHTKD1, GSTT2, MAPK10, SNAPC2, NRG2, FRMD8, CNPY2, UTP14A, COG4, GPR45, POU3F1, SEPHS1, SLC1A4, ACSL3, JADE3, ADCYAP1R1, PFDN1, PIK3R4, TMX1,
SEC22A, GAD2, PPT2, KCNK7, HERC4, KLHL20, IL3RA, TNNI3K, PHLDB1, VRK3, ZNF197, LUC7L3, MST1L, ATG4A, KDM5B, ULBP2, OR7C1, IFNA4, FKBP8, SMG6, PADI3, OR7C2, LOC100128640, ADAM20, KCTD9
